BRD-K46056750_AZD-7762_LNCAP_3_h_1.11_um
Homo sapiens, Harmonizome dataset LINCS L1000 CMAP Signatures of Differentially Expressed Genes for Small Molecules

Set type: small molecule perturbation
Association: gene-small molecule associations by differential expression of gene following small molecule perturbation
Measurement: gene expression by L1000 assay

Increased expression (40):
ADGRG2, ARG2, AURKA, BUB1, CA12, CDC20, CDC42, CEMIP, CFD, CHAC1, CSRP2, CSTA, CTH, CXCL12, DCN, DLGAP5, DUSP1, FABP5, FBN1, GAS1, HOXB6, HOXB7, HSPA2, HSPA6, IGFBP2,
IGFBP6, IGHD, KIF14, KIF20A, KRT13, KRT15, LIMA1, LXN, MAN1A1, NELL2, NOSIP, PCNA, PSRC1, SLC39A6, TSC22D3

Decreased expression (34):
- 1060P11.3
- ANXA5 (annexin A5)
- ATP9A (ATPase phospholipid transporting 9A)
- CTSB (cathepsin B)
- DIO2 (iodothyronine deiodinase 2)
- DKK1 (dickkopf Wnt signaling pathway inhibitor 1)
- DKK3 (dickkopf Wnt signaling pathway inhibitor 3)
- ENPP1 (ectonucleotide pyrophosphatase/phosphodiesterase 1)
- EPB41L4B (erythrocyte membrane protein band 4.1 like 4B)
- HIRA (histone cell cycle regulator)
- IFI27 (interferon alpha inducible protein 27)
- IGFBP7 (insulin like growth factor binding protein 7)
- LGALS3 (galectin 3)
- LGR5 (leucine rich repeat containing G protein-coupled receptor 5)
- LIMCH1 (LIM and calponin homology domains 1)
- LMO3 (LIM domain only 3)
- LYZ (lysozyme)
- MEF2C (myocyte enhancer factor 2C)
- MT1E (metallothionein 1E)
- PROM1 (prominin 1)
- PRSS3 (serine protease 3)
- RUNX1 (RUNX family transcription factor 1)
- SATB1 (SATB homeobox 1)
- SEC63 (SEC63 protein translocation regulator)
- SERPINA1 (serpin family A member 1)
- SESN1 (sestrin 1)
- SFTPA2 (surfactant protein A2)
- SFTPB (surfactant protein B)
- SOX9 (SRY-box transcription factor 9)
- TBX3 (T-box transcription factor 3)
- TFAP2B (transcription factor AP-2 beta)
- TMSB15A (thymosin beta 15A)
- TNPO1 (transportin 1)
- TSPAN8 (tetraspanin 8)
